Gene set: CPC013 MCF7 24H-BRD-K55071917-10.0
Species: Homo sapiens
Database: Enrichr library LINCS L1000 Chem Pert
Set type: genes differentially expressed after treatment with a drug or compound
Resource: https://clue.io/

Up-regulated or higher (31):
- ADA (adenosine deaminase)
- ADH5 (alcohol dehydrogenase 5 (class III), chi polypeptide)
- APBB2 (amyloid beta precursor protein binding family B member 2)
- ASRGL1 (asparaginase and isoaspartyl peptidase 1)
- C2CD5 (C2 calcium dependent domain containing 5)
- C6orf62 (chromosome 6 open reading frame 62)
- CASKIN2 (CASK interacting protein 2)
- CBLL1 (Cbl proto-oncogene like 1)
- CRY2 (cryptochrome circadian regulator 2)
- CYP2W1 (cytochrome P450 family 2 subfamily W member 1)
- DUSP22 (dual specificity phosphatase 22)
- DYNC1LI2 (dynein cytoplasmic 1 light intermediate chain 2)
- EBP (EBP cholestenol delta-isomerase)
- EI24 (EI24 autophagy associated transmembrane protein)
- IDUA (alpha-L-iduronidase)
- INVS (inversin)
- KDM4C (lysine demethylase 4C)
- KLK13 (kallikrein related peptidase 13)
- MAGOHB (mago homolog B, exon junction complex subunit)
- PNP (purine nucleoside phosphorylase)
- PTK2B (protein tyrosine kinase 2 beta)
- RNF34 (ring finger protein 34)
- SMC1A (structural maintenance of chromosomes 1A)
- SNCA (synuclein alpha)
- STK10 (serine/threonine kinase 10)
- TRIM13 (tripartite motif containing 13)
- USP14 (ubiquitin specific peptidase 14)
- ZWILCH (zwilch kinetochore protein)
- ZWINT (ZW10 interacting kinetochore protein)
- ZXDB (zinc finger X-linked duplicated B)
- ZXDC (ZXD family zinc finger C)

Down-regulated or lower (16):
RBCK1, KIAA0509, ANO10, TFDP1, P2RY2, HUNK, GMNN, ITGA2B, SLC35F2, AGRN, BEX4, ATG12, PAFAH1B3, NOP14-AS1, P2RY14, IDH3A
